Organism: Homo sapiens
Source: Enrichr library LINCS L1000 Chem Pert
Set type: genes differentially expressed after treatment with a drug or compound
Resource: https://clue.io/

Up-regulated or higher (17):
- ADRA1A (adrenoceptor alpha 1A)
- ARFIP1 (ARF interacting protein 1)
- BTF3P11 (basic transcription factor 3 pseudogene 11)
- CLSTN3 (calsyntenin 3)
- DNAJA2 (DnaJ heat shock protein family (Hsp40) member A2)
- G6PC2 (glucose-6-phosphatase catalytic subunit 2)
- GCLC (glutamate-cysteine ligase catalytic subunit)
- HNF4A (hepatocyte nuclear factor 4 alpha)
- HNRNPF (heterogeneous nuclear ribonucleoprotein F)
- IL16 (interleukin 16)
- KAT8 (lysine acetyltransferase 8)
- LGI1 (leucine rich glioma inactivated 1)
- PTPRF (protein tyrosine phosphatase receptor type F)
- RAB5A (RAB5A, member RAS oncogene family)
- TBC1D1 (TBC1 domain family member 1)
- TRIM13 (tripartite motif containing 13)
- WIPF2 (WAS/WASL interacting protein family member 2)

Down-regulated or lower (15):
TFAP2A PIGB ZC2HC1C CDC16 ENOPH1 CDKN2D GPR161 CPNE6 C2 COL10A1 FZD1 COPZ1 BAD CHRNA4 BBX

Set: CPC006 HCC515 24H-tolazamide-10.0
